Lomustine-4.2 mg/kg in Corn Oil-Rat-Bone marrow-0.25d
Rattus norvegicus, Enrichr library DrugMatrix

Set type: genes differentially expressed in rat or human cells and tissues after a compound
Resource: https://ntp.niehs.nih.gov/drugmatrix/

Up-regulated or higher (283):
Trappc1, C1qa, Srsf3, Tyrobp, Ptp4a3, Stat2, Col9a2, Flna, Rai14, Cmpk2, Stx1b, Lyz2, Slpi, Amfr, Anapc2, Prelid1, Ccng1, Slc6a18, Srsf5, Mkrn1, Ccdc12, Abcb10, Abtb1, Hipk1, Apoa1,
Dhrs1, Rab29, Arl5c, Psmc2, Fth1, Rassf5, Dut, Kansl2, Wbp2, H2az2, Dennd5a, Srsf11, Tmem256, Zranb3, Cib1, Isca2, Cln6, Arhgef18, Pip5k1c, Txnip, Mpp1, Uqcrh, Baz1b, Rps15, Cox7a2l,
Spc24, Rpl32, Sp140, Cpeb4, Il16, Rnf10, Dennd4b, Sert1, Tcp11l2, Adra2b, Lsm8, Lsp1, Arpc1a, Ewsr1, Laptm5, Ran, Gda, RGD1561181, Tardbp, Brpf1, Csde1, Adra1b, Ppp1ca, Alox5ap, Mcm4,
Lonp1, Hypk, Cnn2, Kel, Tlnrd1, Psmc4, Ints13, Polr2i, Erp29, Pik3cd, Arl4a, Lcn2, Wdr45, Tollip, Csgalnact2, Bud23, Tcof1, Nop10, Prkd3, P2rx2, Pitpnm1, Rps11, Cdkn3, Kmt5c, Calcoco1,
Tnfsf12, Septin2, Kcnn4, Lsm5, Zfand6, Smco4, Pkd2, Rsad2, Rps3a, Ptpn18, Ncaph2, Fbl, Slu7, Ssb, Lig1, Msrb1, Atg101, Nop53, Mybl2, Prf1, Ythdf1, Plac8, Msl2, Gle1, Gtpbp2,
Rapsn, Nprl3, Mgat3, Ppm1f, Lyl1, Git2, Rps17, Mag, Bnip3l, Lyar, RT1-Da, Ezr, Eif3g, Chd3, Ifit1, Rgr, Sparc, Tgfbr1, Asic3, Cyb561a3, Btg2, Tmem134, Rpl29, Sdhb, Stmp1,
Dapk1, Lamtor2, Cndp1, Smad5, Hdgfl2, Cxxc5, Trim28, Gsta2, Pan3, Arhgap8, Crebbp, Tpcn1, Fam120a, Rpl35a, Bloc1s2, Capn15, Cd37, Acta2, S100a4, Orm1, Lrba, Psmb4, Sap18, Rhoc, RT1-DMb,
Map2k5, Atp6v0b, Irf7, S100a9, Tpsb2, Fcmr, Tnpo3, Setd1a, Rpl6, Cert1, Cnppd1, Cotl1, Rps20, Utp3, Hspa8, Luc7l2, Eef1b2, Pklr, Plcl2, Gypc, Cmtm7, Ndufb8, Ip6k1, Ccni, Fmnl1,
Rasa3, Eif3h, Psme4, Hmgb1, Hmbs, Tpt1, Pcmtd2, Prpf38b, Rac1, Rpl12, Acyp1, Bcas2, Syk, Kifc1, Fam111a, Gatad2b, Bach1, Limd2, Ypel3, Rpl10a, Tmcc2, Creg1, Ubqln4, Morc3, Capg,
Ddx27, Fzd5, Rps7-ps20, Farsb, Cd53, Ctdsp1, Anapc11, Ikzf5, Gss, Cd74, Ifrd2, Lig4, Hdac1, Adgre5, Ppm1a, Nme1, Rbm39, Khk, Ndufa5, Ybx1, Psma4, Dpf1, Ppp1r12c, Myo9b, Puf60,
Tap1, Dazap1, Rab4b, Alox15, Gpsm3, Ypel4, Fnbp4, Hbs1l, Isca1, Cdr2, Rpl39, Psmd13, Akr1a1, Ctse, Trir, Nisch, Pts, Pgghg, Son, Gch1, Vsir, Popdc2, Kmt2b, Psmb3, Med1,
Sms, Ibsp, Cd320, Blk, Ywhag, Serpina3m, Cic, Nsun2

Down-regulated or lower (317):
Mknk1, Ube2b, Gdi2, Pmpca, Nup107, Ddx6, Sh3bgrl3, Pgam1, Psmc5, Rab27a, Tspan3, Ppp1r9b, Immt, Ube2j2, Tram1, Ucp2, Emc10, Jchain, Mthfd2, Zc3h15-ps3, Atp5mc2, Hk1, Serbp1, Cbfb, Fhl1,
Pgk1, Ca2, Lcp1, Prkar2a, Hmgb2, Vamp2, Rfwd3, Uba2, Nfe2, Pcna, Esd, Septin5, Lrg1, Atp6v1a, Tmed9, Snw1, Mgst1, Bzw2, Rab5if, Fcnb, Glod5, Dusp7, Nptxr, Arhgdib, Polr2f,
Rnf7, Pgap6, Mtpap, Calm2, Atp6ap2, Ctbp1, Inhbe, Cox7b, Slc7a12, Atp1b3, Selenop, Pole4, Cd1d1, G3bp2, Atp5pb, Adora3, Vps51, Micos10, Ttyh3, Actr10, Clns1a, Nme2, Vdac3, Timm23, Stard7,
Ndufb11, Stradb, Ldhal1, Srgn, Prps1, Ahcy, Prdx4, Taldo1, LOC120102456, Pdlim1, Xpo7, Acly, Cr1l, Aurkb, Inpp5b, Gabarap, Copb2, Nlgn2, Mylk2, Glul, Abi1, Prim1, Myo9a, Tpm4, Cdc42,
Pon2, Alas2, Sdhd, Snx5, Nkg7, Pdia3, Tubb5, Hnrnpk, Ybx3, Dstn, Bcap31, H2ax, Cdkn2c, Sf3b3, Gins1, Memo1, Ppif, Cdc50a, Txn1, Rpsa, Adss2, Fgf9, Mrps7, Ap2m1, Sub1,
Hprt1, Vps25, Cfl1, Ndufb5, Arf5, Dync1i2, Cxcl12, Ptpn11, Gmfg, Ccna2, Tln2, Pecr, Mmp14, Rab6a, Rnpep, Akt1, Rpl23, Rpl10, Rrm1, Mpst, Hspe1, Psma5, Ckap5, Tuba1b, Cd48,
Ptpn6, Atp5mc3, Top1, Ptdss1, Ppp2r1b, Rb1, Sec11a, Eif4e, Arl6ip5, Pacc1, Rps6, Fbxw5, Atp5f1a, Mbd3, Rbbp7, Nedd4, Fech, Cltc, Rack1, Psmc1, Tfam, P4hb, Usp14, Sec11c, Npy,
Ssx2ip, Ndel1, Tmed7, Olr1, Dlgap5, Tmed2, C1qc, Swi5, Chchd3, Cept1, Kcna2, Nploc4, Churc1, Prph, Cyp2c6, Tk1, Cd36, Stt3b, Serf2, Rrp7a, Kgd4, Cdk1, Myh9, HIAT1, C1qb,
Arf4, Hnrnpa1, Phb2, Rps19, Macroh2a1, Ifngr1, Pnp, Hnrnpf, Trip13, LOC366772, Iqgap3, Atp5po, Gpha2, Fermt3, Pcbp1, Cd63, Cope, Ankrd13c, Rbm8a, Selenof, Calm3, Slc4a1, Ctla2a, Alad, Ppp1cb,
Ldha, Ivns1abp, Mmp2, Sdcbp, Cox5a, Msh2, Snx3, Slc25a3, Fcna, Nedd8, Babam2, Dnmt1, Nnt, Rnps1, Igfbp5, Tprg1l, Ola1, Anp32e, Pabir1, Minpp1, Tfrc, Hopx, Actl6a, Muc17, Rps5,
Eif5, Dohh, Casp2, Hrg, Rnasek, Mdh2, Sap30bp, C1qbp, Ceacam9, Cyp1a1, Derl1, Npm1, Tmem14c, Tagln2, Kynu, Tcp1, Psmb7, Ptpa, Eif4ebp1, Mrfap1, Brox, Tmpo, Thada, Rad23b, Lage3,
Stip1, Tubb4b, Mmp9, Tacr1, Csrp1, Nipsnap3a, Lypla2, Sfpq, Ctsz, Snrpel1, Dynll1, Selenbp1, Rbis, Nxt1, Spcs3, Anxa1, Haus4, Tln1, Abtb2, Stmn1, Hnrnpm, Rps10, Prg2, Rheb, Pdcd6ip,
Ssr2, Tnfsf13, Cdh1, Urod, RGD1564906, Smc3, Sod1, Ilk, Psma6, Parp2, Rita1, Prdx2, Cs, Rps8, Atp5mc1, Psmd3, Srm
